CRCGN016_MCF10A.TP53.M_24H:H24
Homo sapiens, Harmonizome dataset Carcinogenome Chemical Perturbation Carcinogenicity Signatures

2,2-bis(bromomethyl)-1,3-pro?panediol, technical grade 11.34 um perturbation at 24 h in MCF10A.TP53.M (Carcinogenome)

Set type: small molecule perturbation
Association: gene-small molecule perturbation associations by differential expression of gene following small molecule perturbation
Measurement: gene expression by L1000 assay

Increased expression (6):
KIF5C, NOTCH1, EXOSC4, KAT6B, GFOD1, IGHMBP2

Decreased expression (5):
- GRWD1 (glutamate rich WD repeat containing 1)
- SMC1A (structural maintenance of chromosomes 1A)
- TEX10 (testis expressed 10)
- KDM5C (lysine demethylase 5C)
- MTFR1 (mitochondrial fission regulator 1)
